Organism: Homo sapiens
Source: Harmonizome dataset CMAP Signatures of Differentially Expressed Genes for Small Molecules
Set type: small molecule perturbation
Association: gene-small molecule associations by differential expression of gene following small molecule perturbation
Measurement: gene expression by microarray

Increased expression (99):
- AFDN (afadin, adherens junction formation factor)
- ALDH3A1 (aldehyde dehydrogenase 3 family member A1)
- ANGPT4 (angiopoietin 4)
- ANKMY1 (ankyrin repeat and MYND domain containing 1)
- AP4S1 (adaptor related protein complex 4 subunit sigma 1)
- APLP1 (amyloid beta precursor like protein 1)
- AQR (aquarius intron-binding spliceosomal factor)
- AURKA (aurora kinase A)
- B3GNT3 (UDP-GlcNAc:betaGal beta-1,3-N-acetylglucosaminyltransferase 3)
- CACNA2D2 (calcium voltage-gated channel auxiliary subunit alpha2delta 2)
- CAPN5 (calpain 5)
- CBL (Cbl proto-oncogene)
- CD52 (CD52 molecule)
- CDC25A (cell division cycle 25A)
- CHRNA3 (cholinergic receptor nicotinic alpha 3 subunit)
- CHST5 (carbohydrate sulfotransferase 5)
- CLIP4 (CAP-Gly domain containing linker protein family member 4)
- CNKSR2 (connector enhancer of kinase suppressor of Ras 2)
- COL10A1 (collagen type X alpha 1 chain)
- COL6A1 (collagen type VI alpha 1 chain)
- DBN1 (drebrin 1)
- DDR1-DT (DDR1 divergent transcript)
- DNAAF1 (dynein axonemal assembly factor 1)
- DUSP10 (dual specificity phosphatase 10)
- DUX1 (double homeobox 1)
- DVL3 (dishevelled segment polarity protein 3)
- EMC1 (ER membrane protein complex subunit 1)
- ESR2 (estrogen receptor 2)
- FGFR4 (fibroblast growth factor receptor 4)
- FILIP1L (filamin A interacting protein 1 like)
- GABBR2 (gamma-aminobutyric acid type B receptor subunit 2)
- GLYR1 (glyoxylate reductase 1 homolog)
- GPR3 (G protein-coupled receptor 3)
- GSAP (gamma-secretase activating protein)
- HAMP (hepcidin antimicrobial peptide)
- HLA-E (major histocompatibility complex, class I, E)
- IFNA10 (interferon alpha 10)
- IL1A (interleukin 1 alpha)
- INHBA (inhibin subunit beta A)
- IQCC (IQ motif containing C)
- IRF2BP1 (interferon regulatory factor 2 binding protein 1)
- IRF6 (interferon regulatory factor 6)
- ITGA10 (integrin subunit alpha 10)
- KCNJ1 (potassium inwardly rectifying channel subfamily J member 1)
- KIF1C (kinesin family member 1C)
- KLF1 (KLF transcription factor 1)
- LTC4S (leukotriene C4 synthase)
- MAPT (microtubule associated protein tau)
- NRF1 (nuclear respiratory factor 1)
- PDAP1 (PDGFA associated protein 1)
- PEX3 (peroxisomal biogenesis factor 3)
- PHLDB1 (pleckstrin homology like domain family B member 1)
- PKD1L1-AS1 (PKD1L1 antisense RNA 1)
- PLA2G6 (phospholipase A2 group VI)
- PLEKHA2 (pleckstrin homology domain containing A2)
- PMEL (premelanosome protein)
- POLL (DNA polymerase lambda)
- PPP3R1 (protein phosphatase 3 regulatory subunit B, alpha)
- PRELP (proline and arginine rich end leucine rich repeat protein)
- PRKAG2 (protein kinase AMP-activated non-catalytic subunit gamma 2)
- PRPF18 (pre-mRNA processing factor 18)
- PRUNE2 (prune homolog 2 with BCH domain)
- PSD4 (pleckstrin and Sec7 domain containing 4)
- RARRES2 (retinoic acid receptor responder 2)
- RIN2 (Ras and Rab interactor 2)
- RLN1 (relaxin 1)
- RNASE2 (ribonuclease A family member 2)
- RNF170 (ring finger protein 170)
- RO60 (Ro60, Y RNA binding protein)
- RPS6KA2 (ribosomal protein S6 kinase A2)
- RRBP1 (ribosome binding protein 1)
- RSPH14 (radial spoke head 14 homolog)
- RUFY3 (RUN and FYVE domain containing 3)
- SBF1 (SET binding factor 1)
- SFTPB (surfactant protein B)
- SIK1 (salt inducible kinase 1)
- SLC1A4 (solute carrier family 1 member 4)
- SLC34A2 (solute carrier family 34 member 2)
- SLC35A2 (solute carrier family 35 member A2)
- SNCG (synuclein gamma)
- SOCS3 (suppressor of cytokine signaling 3)
- SPTAN1 (spectrin alpha, non-erythrocytic 1)
- ST7 (suppression of tumorigenicity 7)
- TESPA1 (thymocyte expressed, positive selection associated 1)
- TEX13B (testis expressed 13B)
- TFPI2 (tissue factor pathway inhibitor 2)
- TMEM212 (transmembrane protein 212)
- TMEM53 (transmembrane protein 53)
- TMEM63A (transmembrane protein 63A)
- TNK1 (tyrosine kinase non receptor 1)
- TNS2 (tensin 2)
- TRIM49 (tripartite motif containing 49)
- TUBA3C (tubulin alpha 3c)
- ULK2 (unc-51 like autophagy activating kinase 2)
- XAB2 (XPA binding protein 2)
- ZBTB39 (zinc finger and BTB domain containing 39)
- ZCCHC24 (zinc finger CCHC-type containing 24)
- ZFP36L1 (ZFP36 like 1 zinc finger CCCH-type)
- ZNF202 (zinc finger protein 202)

Decreased expression (100):
ACTR3B ACYP2 AKR1C3 ANKRD36B ATAD5 BAK1 BCKDHA BRPF1 C1orf115 C21orf91 CCDC25 CCDC85C CCNE1 CEBPA CEMIP2 CHAF1B CHKB CLUHP3 COBL COPS7A CTSK DDX31 DENND4C DGKD DHTKD1
DHX38 DOCK1 DYNC2I1 EEF1AKMT3 FA2H FBP1 FBXO31 FKBP10 FLVCR2 FOXA1 FOXK2 FUZ GIT2 HAUS6 HIRIP3 HOOK1 IKZF5 IRF9 ITGA2 ITPRID2 JMJD4 KIF16B LINS1 LZTR1 MACIR
MAP3K14 MB MCM3AP-AS1 MDN1 MED24 MOCS3 MON1B MOSPD3 MXD3 NAPG NCAM2 NR1H3 PAFAH1B2 POTEKP PPL PPP2R2D PROCR ROBO1 SCAMP4 SH2B2 SLC25A10 SLC25A23 SLC2A8 SMAD7 SP140L
SPINK4 ST3GAL5 STARD13 STK25 TAP1 TINF2 TMEM160 TMEM254 TNFSF13 TPST2 TRAPPC13 TXLNA UBQLN4 UNC13B USP5 ZBTB24 ZFHX3 ZFP30 ZKSCAN4 ZNF189 ZNF268 ZNF273 ZNF552 ZNF768 ZNF813

Gene list: haloperidol-6963
